# BB-17-GC12_10uM

Organism: Homo sapiens
Source: Harmonizome dataset NIBR DRUG-seq U2OS MoA Box Gene Expression Profiles
Set type: drug perturbation
Association: gene-drug perturbation associations by differential expression of gene following drug perturbation
Measurement: gene expression by RNA-seq

Dose=10uM, Tributyl-{4-[(R)-2-(N'',N''''-dicyclohexyl-guanidino)-3-naphthalen-2-yl-propionylamino]-benzyl}-phosphonium, BDKRB2 antagonist targeting BDKRB2 (Novartis, 6604943)

Increased expression (36):
- RNASEK (ribonuclease K)
- IFI27L2 (interferon alpha inducible protein 27 like 2)
- MYL2 (myosin light chain 2)
- NDUFS8 (NADH:ubiquinone oxidoreductase core subunit S8)
- CRYAB (crystallin alpha B)
- RPS7 (ribosomal protein S7)
- C19orf33 (chromosome 19 open reading frame 33)
- MYL6B (myosin light chain 6B)
- RPLP1 (ribosomal protein lateral stalk subunit P1)
- NOP53 (NOP53 ribosome biogenesis factor)
- MFGE8 (milk fat globule EGF and factor V/VIII domain containing)
- PHPT1 (phosphohistidine phosphatase 1)
- RETREG2 (reticulophagy regulator family member 2)
- RPL18A (ribosomal protein L18a)
- RPS3 (ribosomal protein S3)
- S100A6 (S100 calcium binding protein A6)
- NDUFA11 (NADH:ubiquinone oxidoreductase subunit A11)
- LGALS1 (galectin 1)
- RPS16 (ribosomal protein S16)
- PSMB3 (proteasome 20S subunit beta 3)
- BLVRB (biliverdin reductase B)
- TNNT1 (troponin T1, slow skeletal type)
- NT5DC2 (5'-nucleotidase domain containing 2)
- APRT (adenine phosphoribosyltransferase)
- COX4I1 (cytochrome c oxidase subunit 4I1)
- LSM7 (LSM7 homolog, U6 small nuclear RNA and mRNA degradation associated)
- PPM1F (protein phosphatase, Mg2+/Mn2+ dependent 1F)
- ANAPC11 (anaphase promoting complex subunit 11)
- HDAC5 (histone deacetylase 5)
- SCARA3 (scavenger receptor class A member 3)
- ECI1 (enoyl-CoA delta isomerase 1)
- LAMC1 (laminin subunit gamma 1)
- SCD (stearoyl-CoA desaturase)
- FBL (fibrillarin rRNA 2'-O-methyltransferase)
- C1orf198 (chromosome 1 open reading frame 198)
- BIN3 (bridging integrator 3)

Decreased expression (18):
- SON (SON DNA and RNA binding protein)
- CHTOP (chromatin target of PRMT1)
- FAM120C (family with sequence similarity 120 member C)
- FOXRED2 (FAD dependent oxidoreductase domain containing 2)
- JPT1 (Jupiter microtubule associated homolog 1)
- PGK1 (phosphoglycerate kinase 1)
- DNAJC5 (DnaJ heat shock protein family (Hsp40) member C5)
- PARP1 (poly(ADP-ribose) polymerase 1)
- DHRS2 (dehydrogenase/reductase 2)
- FCF1 (FCF1 rRNA-processing protein)
- EEF2 (eukaryotic translation elongation factor 2)
- VCP (valosin containing protein)
- ENO1 (enolase 1)
- SPANXA1 (sperm protein associated with the nucleus, X-linked, family member A1)
- ELAVL1 (ELAV like RNA binding protein 1)
- TPI1 (triosephosphate isomerase 1)
- PSMD2 (proteasome 26S subunit ubiquitin receptor, non-ATPase 2)
- HNRNPA2B1 (heterogeneous nuclear ribonucleoprotein A2/B1)

Link: https://pubchem.ncbi.nlm.nih.gov/compound/6604943
